Fluphenazine-2.5 mg/kg in Corn Oil-Rat-Liver-5d
Rattus norvegicus, Enrichr library DrugMatrix

Set type: genes differentially expressed in rat or human cells and tissues after a compound
Resource: https://ntp.niehs.nih.gov/drugmatrix/

Up-regulated or higher (323):
Ces1e Wfdc2 Arf5 Pdzd11 Atp6v1c1 Srek1ip1 Tmem176a Cideb Guk1 Fam162a Cacybp Acaa2 Lcat Upb1 Dpyd Nnt Cyp51 Alb Slc66a2 Fetub LOC685548 Akr1d1 Alas1 Mat1a Psmd4
Adamts1 Orm1 Trap1 Acly S100b Wbp2 Pck1 Gck Ubqln1 Rab38 Uox Mrpl42 Bkgd Myd88 Sccpdh Tsc22d1 Fam32a Nipsnap1 Decr1 Ilk Shfl Lamtor1 Mbl1 C3 Ndufv2
CES5 Eef1b2 Cpb2 Abcb11 Atp5mc3 Ugp2 Adprs Rpl39 C4bpa Tmed10 Cyp2c6 Nrbp2 Reep6 Sigmar1 Sar1b Aldh6a1 Rcbtb2 LOC120101643 Cyp2c11 R3hdm2 Amacr Stard10 Mrps11 Sub1 Pfkfb1
Rnf10 Itih3 Taldo1 Mrps9 Cisd1 Ssr3 Psmd6 Hmgcr Srd5a1 Apoa5 Btf3 Crem Cyp1a2 Smim14 Adhfe1 Ndufb11 Ube2f Map2k5 Hikeshi Selenop Lipc Gys2 C13h1orf115 Slc7a9 Cuta
Nupr1 Hnrnpk Hspb3 Gc Dhrs1 Spcs3 Ca3 Pdia5 Cdo1 Park7 Cd302 Gnb1 HSD3B Apoa1 Fabp1 Fahd2a Tmbim6 Oaf Cox7a2l Pdia4 Serpind1 Nit1 Pkig Cpeb4 Cmbl
St3gal6 Pnrc1 Tm9sf2 Dnajc12 Pdk1 Prdx4 Sdf4 Ndufa3 Rarres2 Mrnip Sod1 Cdh1 Ipo7 Tusc3 Psme1 Rbm8a C8b Gk Nsdhl Ppa1 Cfi Herpud1 Nrep Icam1 Tat
Stbd1 Zfp598 Tst Txnip Bzw1 Zfp36l1 Iah1 Ttc13 Gspt1 Apoe Depp1 Vps29 Sec11a Slc27a2 Snx2 Timm8a1 Eci3 Tpt1 Ldhal1 Luc7l2 Ppp1r3c Plau Acox2 Anp32a Acaa1b
Mocs1 Lsr Erp29 Grhpr Serpina3n Il33 Amfr Gstm1 Gsta3 Tmem97 Hao2 Sdf2l1 Mrpl15 Hadh Grn Mrfap1 Rnf139 Ccs Ctsc G0s2 Hspb8 Me1 Abi1 Cth Rpl18 Fh
Slc25a25 Ndufb8 C2 Nr3c1 Crym Yipf5 Mgat4b Gmppa Ugdh Slc7a7 Rpl23 Mrps25 Insig2 Ndufs7 Psmb3 Enpep Fahd1 Pdia3 Dpys Acta2 Sparc Creld2 Prdx1 Gbe1 Ndufs2
Cyp2a2 Lyve1 Pah Slc25a30 Mst1 Mpc1 Abat Npm1 Fbxw5 Mtch2 Isca2 Ndufa5 Afg3l2 Hsd17b6 Xirp1 Atp5f1a Tsku Copb2 Timm23 RGD1565889 Bcas2 Btg2 Vtn RGD1565157 Thnsl2
Fads2 Shmt2 Uqcrc2 Ugt2b15 Prodh1 Fasn Secisbp2l Ndufb7 Lamtor2 Stac3 Nme2 Gdi2 Psmb9 Rbm25l1 Atp5pb Otc Hmox1 Dars1 Sec22b Grpel1 Fbxo9 Manf Pgrmc1 Peli1 Scp2
Ddhd1 Tram1 Mtarc1 Apoa2 Sult1e1 Timm13 Nudt16l1 Pacc1 Pon1 C18h18orf32 Tspan12 Serpina3m Sod2 Hal Pemt Tbca Etfb G6pc1 Acadl Anapc11 Gadd45gip1 Pmvk Lrp1 Fbp1 Gcgr
Rps20 Cmpk1 Swi5 Adra2b Ak2 Ces1c Spp2 Tmem205 Slc22a1 Hspa8 Atp5f1c Clpx Cyb5a Cyp4f6 Cyp2c22 Khk Atp5mf Acsl4 Mrpl41 Agl F10 Mpnd

Down-regulated or lower (277):
A2m, Abcb6, Acadvl, Acox1, Acp2, Adh1c, Adipor2, Adora3, Agt, Ahcy, Ak3, Akr1a1, Akr1c14, Akr7a3, Aldh3a2, Anapc2, Anpep, Aox1, Apoc1, Arap1, Asic3, Atp1b1, Atp2b1, Atp5mc2, Atp5po,
Atp6ap2, Avpr1a, Azgp1, Babam2, Bach1, Bola1, Bri3, Bsg, C17h6orf62-ps1, C1qa, C1qb, C1qbp, C1qc, C4bpb, C5l1, C9, Capn15, Ccl6, Ccng1, Cd14, Cdc50a, Cdh17, Chkb, Cib2, Cisd3,
Clcc1, Clcn1, Cldn3, Clk4, Clu, Cnot8, Cnppd1, Coa5, Comt, Cops4, Cox5a, Cox7b, Cp, Cpd, Cpne3, Creg1, Crot, Csad, Ctbp1, Ctsh, Cxcl1, Cxcl12, Cxxc5, Cyp2e1, Cyp3a23-3a1,
Cyp7a1, Dapk1, Dcxr, Ddc, Ddx24, Ddx6, Diaph1, Dio1, Dnajc15, Dnajc3, Dus1l, Dusp2, Ece1, Egfr, Eif3a, Eif5, Emc3, Enc1, Enpp1, Enpp2, Ephx1, Ephx2, F5, Faap24, Fabp7,
Fads1, Fam120a, Fmo1, Folr1, Fth1, Furin, Fyttd1, Galnt2, Gamt, Gckr, Gda, Ghdc, Glod5, Glul, Glyatl2, Gnmt, Gpat4, Gsta2, Gstt3, Hacl1, Hadhb, Hectd1, Hmga2, Hp, Hsd17b12,
Hspa5, Htra1, Ibsp, Il6st, Inmt, Irf2bpl, Itih4, Jtb, Katnbl1, Kcna2, Klf9, Pnp, Kmt2b, Lage3, Lamp1, Lamp2, Ldha, Lgals8, Litaf, Lman1, LOC100125365, LOC366772, Lrp6, Lrpprc, Lypla1,
Macroh2a1, Maob, Marchf6, Med1, Mgat3, Mgst1, Mpp1, Mrpl28, Mrpl32, Mrps33, Mrps5, Mtarc2, Mxd4, Myh9, Nlgn2, Nr1h4, Osgin1, P4hb, Pabir1, Papss1, Pbld1, Pcca, Pccb, Pcmtd2, Pfdn1,
Pgam1, Pgap2, Pgap6, Pgk1, Phb2, Pigr, Plcg1, Pld2, Plg, Plpp3, Pnpla2, Popdc2, Prg2, Proc, Prodh2, Psma5, Psma6, Psmb4, Psmd2, Psmd9, Psme2, Ptprj, Pts, Pxmp4, Rab17,
Rack1, Rai14, Rbis, Rbp1, RGD1309362, RGD1561181, RGD1564906, Rmnd5a, Rpl10a, Rpl12, Rpl29, Rpl32, Rpl35a, Rpl6, Rps10, Rps11, Rps15, Rps17, Rps19, Rps3a, Rps6, Rps7-ps20, Rps8, Rpsa, Rrp7a,
S100a9, Sars1, Sc5d, Sdcbp, Sds, Sec23b, Selenof, Selenow, Serpina10, Serpina11, Serpina3c, Sert1, Slc10a1, Slc37a4, Slc38a2, Slco2b1, Slpi, Smad5, Smim7, Snw1, Snx3, Son, Ssr2, Stat3, Stmn1,
Stt3b, Tacr1, Tars1, Tcp1, Timm10, Tmed7, Tmem14c, Tmem256, Tmem53, Tmub1, Tnfaip1, Tnfsf12, Tob2, Trnt1, Tubb4b, Tyrobp, Ube2b, Ube2v2, Ubl3, UGT1A6, Urod, Vdac2, Vkorc1, Vps51, Wbp1l,
Zfand6, Zfp354a
